A549 DANUSERTIB 100NM 24H
Homo sapiens, Enrichr library Sciplex Drug Perturbation Signatures 2025

Set type: genes differentially expressed after treatment with a drug or compound
Resource: https://jaspar.elixir.no/

Up-regulated or higher (498):
ABCC1, ABCC2, ABCC4, ABCG2, ABHD3, ABTB3, ACAA1, ACACA, ACACB, ACBD6, ACER2, ACTN4, ADAM32, ADAM9, AFF1, AFF4, AK3, AKAP13, AKAP6, AKAP8L, AKR1B1, AKR1B10, AKR1C1, AKR1C3, ALCAM,
ALDH1A1, ALDH3A1, ALDH3B1, ALPK2, AMBRA1, ANK3, ANKS1B, ANXA1, ANXA2, ANXA7, AP2M1, APP, APRT, ARHGAP17, ARHGAP18, ARHGAP24, ARL15, ARMCX5-GPRASP2, ARRB1, ASCC3, ASRGL1, ATG10, ATP1A4, ATP5PB, ATP6V0A1,
ATP8B1, ATRX, ATXN10, AVL9, B4GALT5, BABAM2, BAX, BCAP31, BICDL1, BLVRB, BSG, BTBD9, CA12, CACNA2D1, CANX, CAPN2, CAPZB, CARMIL1, CASK, CASP8, CAVIN1, CAVIN2, CD151, CD59, CD99L2,
CDC42BPA, CDC42EP3, CDH17, CEACAM19, CEACAM6, CEP120, CEP126, CFAP44, CHD9, CHORDC1, CLHC1, CLPTM1, CLSTN1, CLU, CNNM1, CNNM2, CNTN1, CNTNAP3, COL4A3, COL4A5, COL4A6, COQ8B, CORO1C, COTL1, CPEB2,
CPEB4, CPNE8, CPSF2, CRIM1, CST3, CTSC, CTSD, CTSL, CUEDC1, CUL2, CUL3, CUX1, CXCL5, CXXC1, CYB5B, DAPK1, DBN1, DCAF6, DCAKD, DCBLD1, DCBLD2, DDR1, DENND4C, DHCR7, DHX32,
DLGAP4, DNAJA1, DNM1, DNM2, DOCK5, DOCK8, DSCAM, DST, DTX2, EDEM2, EHD2, EIF4G3, ELOVL6, EMC10, ENAH, ENO1, EPB41, EPB41L1, EPHX1, ETFA, ETFB, EVA1C, EXD3, EXOC6B, EYA4,
FAM222B, FAM234A, FBXL2, FBXL5, FBXO34, FBXO36, FDFT1, FDXR, FLII, FLNB, FNBP1, FOXN3, FRK, FUT8, GALNT1, GALNT10, GAPDH, GCLC, GCLM, GCNT2, GINM1, GIPC1, GNE, GOLGB1, GOLPH3L,
GON4L, GOT2, GPRC5A, GPX2, GRIN2B, GSK3B, GULP1, H2AC6, HAGH, HDHD3, HERC4, HGD, HIBADH, HIF1A, HMGB1, HMGCS1, HMOX1, HOMER2, HPGD, HSD17B14, HSP90B1, HYOU1, IGF1R, IGFBP4, IGFBP6,
IKBIP, IL18, IMMP2L, INO80D, INSR, INVS, IP6K1, IQGAP2, ITFG2, ITGA3, ITGB5, ITPRIPL2, JUP, KANK1, KAT6A, KCNAB2, KCNK6, KDELR1, KDM4C, KIAA0319L, KIAA1191, KIDINS220, KIF16B, KMT2C, KMT2E,
KPNA6, KRT18, KRT19, KRT7, KRT8, KRTAP11-1, KTN1, LHFPL2, LIMA1, LITAF, LMAN2, LOC112694756, LPCAT3, LPP, LRP5, LRPAP1, LSG1, MACF1, MAML2, MAML3, MAN2A1, MAP2K2, MAP3K13, MAP3K9, MAP4K2,
MAP7, MBD5, MBNL2, MBTD1, MDM2, MED27, MEGF9, MFGE8, MFSD11, MFSD12, MGAT5, MGLL, MGST1, MIA3, MKLN1, MKNK2, MLLT3, MNAT1, MORC2, MOSMO, MRTFA, MSI2, MUSK, MYH14, MYO10,
MYO1B, MYOF, N4BP2L2, NAA35, NAMPT, NBEA, NBEAL1, NCOA2, NEDD4, NEDD4L, NEK4, NFAT5, NIPA1, NLK, NMT1, NPAS2, NPTN, NR2E3, NRCAM, NRG1, NSA2, NT5DC1, NTPCR, NUAK2, NUCB1,
NUMB, OCIAD1, OFD1, OPHN1, P4HB, PACS1, PACSIN2, PALLD, PAPPA, PARD3B, PCBD1, PCCA, PCDHB16, PCED1B, PDGFD, PDIA6, PDK4, PDXK, PDZD8, PFN1, PGPEP1, PHACTR2, PHF14, PIK3C2B, PIK3R1,
PITPNM2, PKM, PLA2G4A, PLD3, PLEC, PLEKHA5, POLH, POLR2L, PPFIA1, PPME1, PPP6R2, PRAG1, PRG2, PRKX, PROCR, PROSER3, PRRT3, PRXL2A, PSME4, PTGR1, PTGS2, PTP4A1, PTPN4, PTPRJ, PYGB,
QRSL1, RAB10, RAD17, RBM47, RBMS1, RBPMS, RC3H2, REEP5, RERE, RESF1, REV3L, RGS17, RHOBTB1, RHOBTB3, RNF103-CHMP3, RNF145, RNF215, RNF217, RNF43, RORA, RPH3AL, RPL30, RPL37, RPL37A, RPS19,
RPS21, RPS28, RRAGB, RRAS, RSU1, RTCB, RTN3, RTN4, RTN4RL2, RUNDC1, RUSC2, S100A10, S100A4, S100A6, SCAF11, SCAMP2, SCD, SCRN1, SDC1, SEMA3C, SEPTIN9, SERINC3, SERPINE1, SETX, SGCD,
SHISA5, SIL1, SIPA1L3, SIRT2, SKIC3, SLC17A5, SLC20A2, SLC22A23, SLC25A16, SLC25A43, SLC29A2, SLC2A1, SLC2A6, SLC35B1, SLC35F5, SLC35H1, SLC6A6, SLIT3, SNRPD3, SNTB2, SNX29, SOCS6, SOX9, SPAG1, SPAST,
SPECC1, SPG11, SRPK2, SSBP3, SSR2, STAU2, STOM, STT3B, SVIL, SYMPK, SYNE2, SYNRG, SYTL2, TAC4, TANC1, TANGO6, TBC1D5, TEX9, TFCP2, TGFBR2, THSD4, TIAL1, TIGAR, TM4SF1, TM7SF3,
TMC7, TMCC1, TMEM101, TMEM135, TMEM164, TMEM44, TNFAIP8, TNFRSF10D, TNS3, TOP2B, TRAM1, TRAPPC8, TRIM14, TRIM5, TRIM66, TRIM9, TWIST2, TXNRD1, UACA, UBE2H, UBE2I, UBE2R2, UBL4A, UGDH, USP49,
VPS13B, VPS36, VPS72, WDR70, WIPF2, WIPI2, WNT7B, XPC, XRN1, YAF2, ZBTB20, ZBTB35, ZC3H7B, ZFAND3, ZFHX3, ZFYVE1, ZFYVE26, ZNF367, ZNF407, ZNF567, ZNF586, ZSWIM8, ZZZ3

Down-regulated or lower (499):
LMNA, TANC2, HACD3, TRA2B, GMPS, KLHL23, KRT81, CLASP2, MAP4K4, TXNDC11, HELZ, YARS1, ZNF644, CHD7, TAF15, WDFY3, B4GALT1, DIAPH2, SNRPB, TPR, RBM25, RNF213, MKI67, GRB2, CMSS1,
PPP3CA, TFPI, RPS11, LRP6, PUM2, TMOD3, RALGPS2, CSGALNACT1, IGF2BP1, MED13, POGZ, LPGAT1, CPT1A, ANKRD27, MPRIP, ERC2, HNRNPF, CENPF, FTL, NEO1, NT5C2, DHX57, CACNA1D, SENP6, PHGDH,
DLGAP3, NCAPD2, RAD23B, VWA8, CABIN1, TP53BP1, PRR11, ASXL2, ASPM, DOCK1, TRA2A, TUBB, FBXO17, TUBA1B, CHPT1, RABGAP1L, ZNF280D, TMC5, MMAB, NCOA7, OLA1, LTBP1, GRAMD1B, KPNB1, RBL1,
BAIAP2L1, RABEP1, SHANK2, RAI14, SH3D19, RAP1B, PLEKHA6, NSRP1, YWHAZ, PLEKHA7, LDHA, SNRNP70, BTBD1, PTK2, PBX3, AP3B1, ITGB1, SLTM, TACC1, COX5A, ARIH1, ASPH, NSD2, KIF21A, EEF1D,
TBCA, EIF4B, RAD21, NUP160, CYP24A1, CEP83, KIF4A, PPP6R3, FAF1, MCU, AGFG1, VSIG10, ZNF618, SPAG9, DDI2, TKT, XPO7, FA2H, KPNA1, UBR5, RFWD3, PRRC2B, PRKD2, ARID2, SURF4,
ADD3, CAMKMT, SKA2, PRMT3, RPL13A, DDX17, ZBTB38, MAPK8, EIF4G1, NKTR, THADA, GTF2IRD2B, CDK13, KYNU, SDCCAG8, TOP2A, LCOR, HNRNPD, SLC3A2, DIS3L2, PBX1, OGA, TBL1X, GPR135, LMTK2,
COA1, PLCB4, DSCAML1, ZNF518A, SUPT6H, SF3B1, KLF12, TPM2, SLC23A1, AURKA, ALG8, PDE10A, DDX39B, PIKFYVE, TUBD1, RPLP2, SLC39A11, SMG5, KIF13A, TTC19, GATAD2A, SON, SLMAP, NRP1, ECT2,
TMPO, KLHDC4, SYBU, PPP2R5E, AMFR, TNRC6A, TEAD1, TPX2, PDPR, DENND5A, FANCC, RRP12, MBOAT7, WDR59, DDX46, ZRANB3, RBM6, STRN, AKAP12, MYO19, THSD7A, GEN1, ARID4B, MAP3K20, TGFB1,
HDGF, TENT2, TMEM131, RAB1A, TBX18, HSP90AA1, APBB2, ANKRD17, LARP4B, SOS1, HNRNPUL1, STK4, ATE1, MCM4, PTPN12, RPL3, CTDSPL2, CAMK1D, PAN3, PDIA3, WWOX, LRIF1, KIF2A, ATRN, MLPH,
UBXN2A, NCOR1, MYO18A, MZT2A, CP, NHSL1, BRIP1, TLN1, NR6A1, LIMCH1, TTC27, SMC6, RICTOR, SND1, DGKH, POLR2A, COMMD10, EPC1, CEP55, ARID1B, TRIM28, TJP1, MYADM, KMT2A, NUP210,
HNRNPC, COMMD1, MUC5AC, NOP56, PTPRF, RPL6, PRPF38B, ROBO1, WWTR1, USP8, GLG1, RASSF8, COG5, CSNK1A1, ANKRD26, NECTIN2, HEATR1, CMTM4, SRRM2, ELF2, ATAD2, PDLIM5, PRTG, PPP2R3C, SLC38A1,
GOLM1, CHD8, TCF12, PTMA, CASP8AP2, EAPP, PIK3CB, CENPP, RSL1D1, AGAP1, GNPDA1, GNAQ, PRR14L, SMCHD1, CPLX2, RAD51B, NRF1, SLC2A3, UBAP1, GOSR1, UCK2, BAZ1B, RASAL2, STX8, PITPNA,
EIF4A1, SMC1A, DOCK9, MORF4L1, RPL32, RHPN2, PMEPA1, KMT5B, HSPA9, PTPRG, KLF3, GALNT15, RPS6KA3, IRS2, RPS14, RFX3, KPNA4, PHF3, ITGAV, METTL16, PRKDC, USP32, NETO2, KCNT2, DIP2B,
ANXA11, PKP4, PDE8A, SERPINA2, PHACTR4, ATXN1, CSDE1, CYP20A1, IGF2BP3, CHD1, RC3H1, GPCPD1, ELL2, CCDC91, AFG3L2, FGA, NHS, UNC5D, CLINT1, GAREM1, EXT1, SIN3A, SNRNP200, PLCB1, FCHSD2,
MTHFD1, BRCA1, FN1, FOXP1, NPM1, DENND5B, AUTS2, AGR2, GSR, XPO1, RANBP2, FARP1, CLDN2, CEP112, TCF25, IPO9, USP47, BIRC6, ATP1B3, UVRAG, YWHAQ, TOPBP1, KLF5, TESC, FAT1,
GRID1, EFNA5, DIAPH3, RAP1GAP2, METTL15, BMPR1B, NRBP1, PITPNC1, SAE1, RPLP0, SNX5, GPC6, LRP8, MTFMT, FILIP1, PRKCSH, UBE2E2, CCND1, NDUFAF6, ST3GAL5, IPO7, SEC11A, SRSF10, DHDDS, FAF2,
LASP1, ZFAND6, FGB, HSP90AB1, TANK, VPS13A, ANKFY1, SETD2, CSE1L, MISP, ATF7IP, GRAMD1A, PAFAH1B1, CEP350, SLC38A2, ERC1, MYO5C, FBL, XRCC5, P4HA1, MTHFD1L, SSH2, CNTNAP3B, SREBF1, ACTG1,
SMC5, DTNB, CD44, SBNO1, GPHN, ZMYM2, AKT3, RRBP1, CDKAL1, SMIM44, IMMP1L, BIN3, SCAF8, RBM39, RNF38, UBE2O, BRCA2, NOP58, FRYL, ANKRD11, INTS10, TCF7L2, FBXO21, EML4, KLF13,
UBE2Z, MUC5B, BPTF, FOXJ3, KNTC1, PRKCA, NR1D2, FBXO11, LYN, CERS6, LGR4, DNAJC5, MCM8, PHIP, FOXK1, AP1G1, SLC4A7, SUCLG2, PCNX2, SMURF2, FANCI, PRRC2C, WDR82, SANBR, FAM168A,
PPP4R3A, MYO9A, SRFBP1, ARHGEF28, VMP1, SMARCC1, LARGE1, HSPD1, INTS6, ORC4, RNPS1, CCDC138, HIP1, SYAP1, UBA2, NFATC2IP, S100PBP, CTCF, ZNF438, MTUS1, PDE4B, MED13L, CSTPP1, PM20D1
